Organism: Homo sapiens
Source: Enrichr library Gene Perturbations from GEO
Set type: genes differentially expressed after knockdown, knockout, mutation or overexpression of the named gene
Resource: http://www.ncbi.nlm.nih.gov/geo/

Up-regulated or higher (276):
SNX10, ALDH2, RPL13AP6, EGR2, HLA-DPA1, SMCO4, RNF145, ATP6AP1, RPL27, RPL38, PLPP3, RPLP0, TMEM59, H2BC5, DDOST, TMEM117, HLA-E, HLA-DRB5, SLC31A1, RASSF3, HLA-C, PRDX3, LUZP6, CSTA, CD81,
BLOC1S2, MS4A7, COX6B1, LAP3, ELOB, S100A9, GPX4, SLC29A3, NCAPH, ATP6V0E1, HLA-J, UQCRB, RPL34, PRCP, COXFA4, EIF3L, EIF3H, MYD88, RNF13, OAT, HMGCR, TOB1, LAPTM5, PCBD1, HLA-DMB,
JTB, H2BC12, ISCU, CDC50A, PFDN5, PDCD10, PABPC3, RNASE6, PGD, CYBA, CD74, FKBP1A, CYP27A1, CD52, HMGCL, PIR, PRG2, DHRS9, STAT1, DNAJC5B, RNPEP, UBB, HTRA4, TAX1BP3, ALOX5AP,
PPIB, IL10RB-DT, BSG, HLA-G, COX7B, HVCN1, SERINC1, SCD, ACAA2, RAB10, FTL, C1orf162, CD302, OXA1L, S100A11, RPL30, HLA-DRA, KIAA0930, RPS2, PKM, UGCG, CD99, ATP5F1E, FGL2, G6PD,
CIAO2A, NPC2, HLA-F, TALDO1, GM2A, HLA-B, HLA-DRB4, CREG1, TMEM230, DPYSL2, COX5B, TNFRSF21, UQCR11, CD44, CAT, SOD1, YBX1, CCL22, TGFBR1, GNG10, FUCA1, RNASEK, SH3BGRL3, PPT1, TRIM22,
NDUFB5, ALAS1, ARL6IP1, FIG4, GPX3, RPL23A, NDUFA1, TMBIM6, RPS11, RPL11, PABPC1, BNIP3L, PABPC4, S100A8, CIRSR, ARF4, NDUFA13, CTSH, TM9SF2, MMP7, SNX3, ABCG2, GABARAP, ACOT2, OAS1,
NCF2, AP3S1, EVI2B, RPS16, ST13, CD86, TXNRD1, LAPTM4A, UQCRH, TOMM6, HSPA1A, GPR34, TMEM9B, ERP29, LMBRD1, B2M, LPXN, RPS20, RPS27A, TXN, LY96, FTH1, HLA-DRB1, CD300LF, SDC2,
DHRS11, RNF149, ASAH1, GCHFR, VWA5A, BCAP31, ACP5, TMT1A, GPX1, H2BC12L, ADIPOR1, YBX3, SDCBP, H3P6, ALDH1A1, HLA-A, APOC1, CD59, FKBP1B, SRGN, ID3, CPM, PET100, VAMP8, COX4I1,
COXFA4L3, ATP6AP2, VMA22, IFIT3, PARP4, NCKAP1L, PRDX1, FAM162A, SARAF, ARPC1B, NDUFA3, TLR8, TREM2, SEC22B, TIMP2, BASP1, PNRC1, MSRB1, SEC31A, CLU, CD63, A2M, FCMR, CTSA, PRDX6,
RPL29, RPS27, PAM, GABARAPL2, PTMAP5, SSR4, HMGN2, GSTO1, APLP2, SLC31A2, RPL4, DCSTAMP, HEXB, RPL27A, ITM2B, SDF4, HERPUD1, RTL8C, HADHB, SELENOF, AKR1B1, MYO1F, MOSPD1, AKR1A1, SH3BGRL,
APOC2, RPLP0P6, GABARAPL3, SOD2, TMEM167A, HSD17B4, ATP5MJ, SORT1, KCTD12, COX6C, MRC1, BLOC1S5, TUBA1C, SCP2, TMA7, LILRA2, RPS14P3, CERT1, TMEM140, VAMP3, TUBA1B, EMB, HLA-DMA, P4HB, UBA52,
LTA4H

Down-regulated or lower (324):
ABRACL, ACADM, ACOX2, ACP2, ACTB, ACTG1, ACTR3, ADA2, AIDA, ALCAM, ALDH9A1, ALDOA, AMD1, AMZ2, ANXA2P2, ANXA5, AP2M1, APEX1, AQP9, ARL6IP5, ARPC2, ARPC3, ATF4, ATP13A3, ATP5F1B,
ATP5F1C, ATP5MK, ATP6V0B, ATP6V0D1, ATP6V1B2, ATP6V1F, BCAT1, BEX3, BOLA3, BZW2, C1orf122, C1QBP, C3, C3AR1, C5AR1, C6orf62, CAB39, CAP1, CAPZB, CCL3, CCR1, CCT2, CCT3, CCT7, CD163,
CD164, CD36, CD53, CD9, CDK2AP1, CERS2, CFD, CFL1, CHCHD10, CHCHD2, CHCHD3, CHI3L1, CHIT1, CHST15, CKS2, CLIC1, CLIC4, CNIH3, COPRS, CORO1A, COTL1, CRABP2, CRTAM, CSF1R, CSRP1,
CST3, CTSB, CTSD, CTSK, CTSL, CYBB, CYCS, CYFIP1, CYP51A1, DBI, DCAF6, DDIT3, DDX1, DDX39A, DEGS1, DEK, DHX15, DNAJC1, DNASE2B, DPM1, DSTN, DUSP6, DYNLL1, DYNLT3, EEF1A1,
EIF2S2, EIF3CL, EIF4A1, EIF4G2, ELOC, ELOVL5, EMILIN2, EMP1, EMP3, ENO1, ENOPH1, ENTPD1, ETHE1, FABP4, FABP5, FAM107B, FCER1G, FLNA, FN1, GAPDH, GARS1, GEM, GLA, GNB1, GNG5,
GPAT3, GPC4, GPNMB, GREM1, GRN, GSDME, GSN, GTF3A, GTF3C6, H2AZ1, HAVCR2, HCK, HIF1A, HIGD1A, HNMT, HNRNPA1, HNRNPA3, HPCAL1, HPGD, HSD3B7, HSP90AB1, HSPB1, HSPD1, HTRA1, IER3,
IFI30, IGF2R, IL1RN, IL2RG, INSIG1, ITGAV, ITPA, JAKMIP2, KARS1, KLF10, KLF6, KPNA2, LAT2, LCP1, LDHA, LDHB, LGALS1, LOC100505584, LPL, LSP1, LTAP1, LYZ, MAFF, MAPRE1, MATK,
MCM6, MDH1, ME2, MGST3, MICU2, MIF, MMP9, MNDA, MORF4L1, MRFAP1, MRPL15, MRPS6, MSN, MSR1, MT-CO1, MT-CO2, MT-ND2, MT-ND4, MT1E, MT1F, MT1G, MT1H, MT1HL1, MT1X, MT2A,
MTCH1, MTCH2, MTHFD2, MYADM, MYL6, NAA50, NAGK, NCEH1, NDUFAB1, NDUFB9, NME1, NPM1, NPTN, NR1H3, NRIP3, NUMB, P2RX4, PALM2AKAP2, PAPSS1, PAQR5, PARK7, PDIA6, PEA15, PFN1, PGAM1,
PGK1, PLEK, PLEKHO1, PLIN2, PLP2, PPIA, PPP1CA, PPP1CC, PRKACB, PSAP, PSMA1, PSMA6, PSMD14, PTDSS1, PTGDS, PTP4A2, PTTG1IP, PTX3, QPCT, RAB7B, RAC2, RAI14, RAN, RAP2A, RGCC,
RGS1, RHOC, RNF128, RPL17, RPL19, RPL24, RPL35, RPL39, RPL6, RPL9, RPS13, RPS21, RPS3, RPS7, RPS8, RPSA, RRM2, RTN4, RTRAF, S100A4, SAT1, SCARB2, SCG5, SELENOW, SERTAD2,
SGK1, SH2B3, SH3GLB1, SHTN1, SLC15A3, SLC1A4, SLC20A1, SLC25A5, SLC28A3, SLC38A6, SLC43A3, SLC7A7, SLIRP, SMS, SNHG6, SNX17, SPOCD1, SPP1, SRSF2, ST3GAL5, STARD3NL, STIP1, STRAP, STX4, TBCA,
TCEAL9, TCIRG1, TM6SF1, TMBIM1, TMEM126A, TPM4, TSC22D1, TUBA1A, TUBB, TUBB4B, TYROBP, UQCRFS1, UROD, VDAC1, VDAC2, VPS29, WDR1, WDR11, XPOT, YWHAG, YWHAQ, YWHAZ, ZWINT, ZYX

Gene set: CXCR4 Stimulation of gene product human GSE20484 sample 2951
Study: GSE20484
